Genes Up-Regulated In Htt-N171-82Q Vs Htt-N171-19Q Changed Genes In Rat Striatal Neurons GSE1918
Homo sapiens, Enrichr library HDSigDB Human 2021

Study: GSE1918
Set type: gene signatures collected for Huntington's disease research
Resource: https://www.hdinhd.org/

Genes (69):
- A2M (alpha-2-macroglobulin)
- AATF (apoptosis antagonizing transcription factor)
- ANXA1 (annexin A1)
- ASNS (asparagine synthetase (glutamine-hydrolyzing))
- BLOC1S4 (biogenesis of lysosomal organelles complex 1 subunit 4)
- BTG3 (BTG anti-proliferation factor 3)
- CALB1 (calbindin 1)
- CBR1 (carbonyl reductase 1)
- CCNB1 (cyclin B1)
- CKS2 (CDC28 protein kinase regulatory subunit 2)
- CMBL (carboxymethylenebutenolidase homolog)
- CP (ceruloplasmin)
- DCLK1 (doublecortin like kinase 1)
- DPM1 (dolichyl-phosphate mannosyltransferase subunit 1, catalytic)
- ECH1 (enoyl-CoA hydratase 1)
- EFHD1 (EF-hand domain family member D1)
- EXOC7 (exocyst complex component 7)
- FMC1 (formation of mitochondrial complex V assembly factor 1)
- FMC1-LUC7L2 (FMC1-LUC7L2 readthrough)
- GADD45GIP1 (GADD45G interacting protein 1)
- GAS5 (growth arrest specific 5)
- GFER (growth factor, augmenter of liver regeneration)
- GLMN (glomulin)
- GPNMB (glycoprotein nmb)
- GSN (gelsolin)
- H2AC18 (H2A clustered histone 18)
- H2AC19 (H2A clustered histone 19)
- H2AC4 (H2A clustered histone 4)
- H2AC8 (H2A clustered histone 8)
- HOPX (HOP homeobox)
- HSPA1A (heat shock protein family A (Hsp70) member 1A)
- HSPA1B (heat shock protein family A (Hsp70) member 1B)
- HSPB1 (heat shock protein family B (small) member 1)
- IGFBP7 (insulin like growth factor binding protein 7)
- LGALS1 (galectin 1)
- LHFPL2 (LHFPL tetraspan subfamily member 2)
- MKRN1 (makorin ring finger protein 1)
- MKRN4P (makorin ring finger protein 4, pseudogene)
- MNAT1 (MNAT1 component of CDK activating kinase)
- NFYC (nuclear transcription factor Y subunit gamma)
- NOL3 (nucleolar protein 3)
- PAXBP1 (PAX3 and PAX7 binding protein 1)
- PDLIM7 (PDZ and LIM domain 7)
- PNISR (PNN interacting serine and arginine rich protein)
- PNN (pinin, desmosome associated protein)
- PREPL (prolyl endopeptidase like)
- QDPR (quinoid dihydropteridine reductase)
- QPCT (glutaminyl-peptide cyclotransferase)
- RAMP2 (receptor activity modifying protein 2)
- RBP1 (retinol binding protein 1)
- RNF25 (ring finger protein 25)
- S100A10 (S100 calcium binding protein A10)
- S100A4 (S100 calcium binding protein A4)
- SCFD1 (sec1 family domain containing 1)
- SCN7A (sodium voltage-gated channel alpha subunit 7)
- SERPING1 (serpin family G member 1)
- SIN3B (SIN3 transcription regulator family member B)
- SMPDL3A (sphingomyelin phosphodiesterase acid like 3A)
- SPACA6 (sperm acrosome associated 6)
- SRSF9 (serine and arginine rich splicing factor 9)
- STK3 (serine/threonine kinase 3)
- TIMM10B (translocase of inner mitochondrial membrane 10B)
- TIMP1 (TIMP metallopeptidase inhibitor 1)
- TMEM176B (transmembrane protein 176B)
- U2SURP (U2 snRNP associated SURP domain containing)
- UBE2L6 (ubiquitin conjugating enzyme E2 L6)
- UBR1 (ubiquitin protein ligase E3 component n-recognin 1)
- VIM (vimentin)
- ZRANB2 (zinc finger RANBP2-type containing 2)
